Organism: Homo sapiens
Source: Harmonizome dataset Tahoe Therapeutics Tahoe 100M Perturbation Atlas
Set type: drug perturbation
Association: gene-drug perturbation associations by differential expression of gene following drug perturbation
Measurement: gene expression by RNA-seq

Increased expression (100):
- AKAP12 (A-kinase anchoring protein 12)
- LPIN1 (lipin 1)
- MSI2 (musashi RNA binding protein 2)
- NRG1 (neuregulin 1)
- GULP1 (GULP PTB domain containing engulfment adaptor 1)
- ACTG1 (actin gamma 1)
- SRRM2 (serine/arginine repetitive matrix 2)
- NALF1 (NALCN channel auxiliary factor 1)
- SEPTIN9 (septin 9)
- GPC5 (glypican 5)
- TRIB2 (tribbles pseudokinase 2)
- COL1A1 (collagen type I alpha 1 chain)
- AOPEP (aminopeptidase O (putative))
- RNF213 (ring finger protein 213)
- PRRC2B (proline rich coiled-coil 2B)
- PRKCA (protein kinase C alpha)
- TMSB10 (thymosin beta 10)
- LRFN5 (leucine rich repeat and fibronectin type III domain containing 5)
- PDGFRB (platelet derived growth factor receptor beta)
- PRRC2C (proline rich coiled-coil 2C)
- RPL35A (ribosomal protein L35a)
- EIF1 (eukaryotic translation initiation factor 1)
- DLC1 (DLC1 Rho GTPase activating protein)
- RAD51B (RAD51 paralog B)
- CEMIP (cell migration inducing hyaluronidase 1)
- RPL23 (ribosomal protein L23)
- PLCB1 (phospholipase C beta 1)
- MAML2 (mastermind like transcriptional coactivator 2)
- ZMIZ1 (zinc finger MIZ-type containing 1)
- HNRNPA2B1 (heterogeneous nuclear ribonucleoprotein A2/B1)
- MYCN (MYCN proto-oncogene, bHLH transcription factor)
- SMAD6 (SMAD family member 6)
- THSD4 (thrombospondin type 1 domain containing 4)
- UNC5C (unc-5 netrin receptor C)
- AHNAK (AHNAK nucleoprotein)
- LOC112694756 (uncharaterized LOC112694756)
- ANKRD11 (ankyrin repeat domain 11)
- RPS20 (ribosomal protein S20)
- RBMS3 (RNA binding motif single stranded interacting protein 3)
- KIRREL1 (kirre like nephrin family adhesion molecule 1)
- ZNF804A (zinc finger protein 804A)
- SMAD3 (SMAD family member 3)
- AUTS2 (activator of transcription and developmental regulator AUTS2)
- TPT1 (tumor protein, translationally-controlled 1)
- RPL34 (ribosomal protein L34)
- NCOR2 (nuclear receptor corepressor 2)
- COL3A1 (collagen type III alpha 1 chain)
- ZNF609 (zinc finger protein 609)
- NACA (nascent polypeptide associated complex subunit alpha)
- NUMA1 (nuclear mitotic apparatus protein 1)
- MYH9 (myosin heavy chain 9)
- CBX5 (chromobox 5)
- PTMA (prothymosin alpha)
- UNC5B (unc-5 netrin receptor B)
- GSE1 (Gse1 coiled-coil protein)
- SLC6A6 (solute carrier family 6 member 6)
- CUX1 (cut like homeobox 1)
- KPNB1 (karyopherin subunit beta 1)
- UBAP2L (ubiquitin associated protein 2 like)
- MDM2 (MDM2 proto-oncogene)
- COL18A1 (collagen type XVIII alpha 1 chain)
- HDLBP (high density lipoprotein binding protein)
- MAP4 (microtubule associated protein 4)
- RHOA (ras homolog family member A)
- GNPDA1 (glucosamine-6-phosphate deaminase 1)
- ANKRD10 (ankyrin repeat domain 10)
- KLF7 (KLF transcription factor 7)
- CPED1 (cadherin like and PC-esterase domain containing 1)
- CDH2 (cadherin 2)
- GPRC5A (G protein-coupled receptor class C group 5 member A)
- TIMP3 (TIMP metallopeptidase inhibitor 3)
- EHMT1 (euchromatic histone lysine methyltransferase 1)
- ANK3 (ankyrin 3)
- TCF12 (transcription factor 12)
- PRKD1 (protein kinase D1)
- RPL13A (ribosomal protein L13a)
- P4HA2 (prolyl 4-hydroxylase subunit alpha 2)
- DPH6 (diphthamine biosynthesis 6)
- ANXA2 (annexin A2)
- CADM2 (cell adhesion molecule 2)
- HSPA8 (heat shock protein family A (Hsp70) member 8)
- KCNIP4 (potassium voltage-gated channel interacting protein 4)
- LSAMP (limbic system associated membrane protein)
- RPTOR (regulatory associated protein of MTOR complex 1)
- YEATS2 (YEATS domain containing 2)
- DHFR (dihydrofolate reductase)
- MEF2D (myocyte enhancer factor 2D)
- USP9X (ubiquitin specific peptidase 9 X-linked)
- ATRNL1 (attractin like 1)
- RPL19 (ribosomal protein L19)
- CALU (calumenin)
- EWSR1 (EWS RNA binding protein 1)
- VCAN (versican)
- MKLN1 (muskelin 1)
- IL1RAPL1 (interleukin 1 receptor accessory protein like 1)
- RUNX1T1 (RUNX1 partner transcriptional co-repressor 1)
- PGK1 (phosphoglycerate kinase 1)
- CENPF (centromere protein F)
- DNAH14 (dynein axonemal heavy chain 14)
- BAZ1A (bromodomain adjacent to zinc finger domain 1A)

Decreased expression (100):
DDX1 GAPDH NFAT5 IGF2 RPS2 ITPRID2 GBE1 PTPRD PABPC1 KMT2E MEIS2 FNDC3A FNBP1 PLAT TLE4 SLIT2 ARID5B UBR5 TPST1 SPARC PCBP2 SLITRK6 ZMYM2 PELI1 STAT3
PIAS1 NEK7 LGR5 ZNF207 TAOK1 VCL NPEPPS MBTD1 MBNL2 MXI1 MYO9A EYA1 ANKHD1 ITGB1 RYBP CSNK1A1 PPFIBP1 ROBO2 ERC2 SNX14 SRP54 SPAG9 P4HA1 HELZ PAPOLA
HIF1A ERBIN PDE10A PCM1 AKAP9 PUM2 NOP58 MED13 FHIP1A ARIH1 HSP90AA1 BOD1L1 ACSL3 IARS2 KMT2C NCAM2 CTNNB1 ANKRD28 ZSWIM6 PPP1R13B ASCC3 GLG1 GNAS ASH1L THBS1
MTDH NIPBL ARHGAP5 MAP3K2 RTN4 POTEF SIK2 GLCCI1 PPP4R2 EPRS1 PRP4K DNMBP TLN1 KTN1 CLTC AQR MEF2A ATP1B3 ATOSA HIP1 ACTR2 RIOK3 ANO6 UBE3A RAB30

Gene set: Berbamine_CHP-212
Berbamine perturbation in CHP-212 cell line (Tahoe Therapeutics)
